Gene list: CPC012 VCAP 6H-BRD-A20697603-10.0
Species: Homo sapiens
Database: Enrichr library LINCS L1000 Chem Pert
Set type: genes differentially expressed after treatment with a drug or compound
Resource: https://clue.io/

Up-regulated or higher (72):
- AASS (aminoadipate-semialdehyde synthase)
- ADAMTS2 (ADAM metallopeptidase with thrombospondin type 1 motif 2)
- ADCYAP1 (adenylate cyclase activating polypeptide 1)
- ADH5 (alcohol dehydrogenase 5 (class III), chi polypeptide)
- AHCYL2 (adenosylhomocysteinase like 2)
- ANKRA2 (ankyrin repeat family A member 2)
- APOC4 (apolipoprotein C4)
- APOE (apolipoprotein E)
- APOO (apolipoprotein O)
- ARHGAP28 (Rho GTPase activating protein 28)
- ARHGAP35 (Rho GTPase activating protein 35)
- ASGR2 (asialoglycoprotein receptor 2)
- ATP5MJ (ATP synthase membrane subunit j)
- BBX (BBX high mobility group box domain containing)
- BFAR (bifunctional apoptosis regulator)
- BRCA2 (BRCA2 DNA repair associated)
- C11orf71 (chromosome 11 open reading frame 71)
- C6orf62 (chromosome 6 open reading frame 62)
- CA12 (carbonic anhydrase 12)
- CACNA1D (calcium voltage-gated channel subunit alpha1 D)
- CACNA1I (calcium voltage-gated channel subunit alpha1 I)
- CCDC59 (coiled-coil domain containing 59)
- CCKAR (cholecystokinin A receptor)
- CD81 (CD81 molecule)
- CD84 (CD84 molecule)
- CDC5L (cell division cycle 5 like)
- CDKN1C (cyclin dependent kinase inhibitor 1C)
- CDKN2A (cyclin dependent kinase inhibitor 2A)
- CENPC (centromere protein C)
- CFH (complement factor H)
- CLEC11A (C-type lectin domain containing 11A)
- CLN3 (CLN3 lysosomal/endosomal transmembrane protein, battenin)
- CNNM3 (cyclin and CBS domain divalent metal cation transport mediator 3)
- COL11A2 (collagen type XI alpha 2 chain)
- CRBN (cereblon)
- CRISP3 (cysteine rich secretory protein 3)
- DERA (deoxyribose-phosphate aldolase)
- DPM2 (dolichyl-phosphate mannosyltransferase subunit 2, regulatory)
- EGFR (epidermal growth factor receptor)
- EIF4E2 (eukaryotic translation initiation factor 4E family member 2)
- EIF4EBP2 (eukaryotic translation initiation factor 4E binding protein 2)
- EML3 (EMAP like 3)
- EPOR (erythropoietin receptor)
- ETS2 (ETS proto-oncogene 2, transcription factor)
- FOXC2 (forkhead box C2)
- FOXG1 (forkhead box G1)
- GPR31 (G protein-coupled receptor 31)
- GULP1 (GULP PTB domain containing engulfment adaptor 1)
- HEATR1 (HEAT repeat containing 1)
- HEG1 (heart development protein with EGF like domains 1)
- HHEX (hematopoietically expressed homeobox)
- HLA-DMA (major histocompatibility complex, class II, DM alpha)
- HSPH1 (heat shock protein family H (Hsp110) member 1)
- MACROH2A1 (macroH2A.1 histone)
- MELK (maternal embryonic leucine zipper kinase)
- MNAT1 (MNAT1 component of CDK activating kinase)
- MPC2 (mitochondrial pyruvate carrier 2)
- MVB12B (multivesicular body subunit 12B)
- NOTCH1 (notch receptor 1)
- PGM1 (phosphoglucomutase 1)
- PKP3 (plakophilin 3)
- PRCP (prolylcarboxypeptidase)
- PTK2B (protein tyrosine kinase 2 beta)
- RBM15B (RNA binding motif protein 15B)
- RFPL2 (ret finger protein like 2)
- RFX1 (regulatory factor X1)
- RPL39L (ribosomal protein L39 like)
- SMC1A (structural maintenance of chromosomes 1A)
- SMG7-AS1 (SMG7 antisense RNA 1)
- SOX11 (SRY-box transcription factor 11)
- STK10 (serine/threonine kinase 10)
- TRIM13 (tripartite motif containing 13)

Down-regulated or lower (42):
LAG3, FAM162A, ITGB5, ADAMTS8, AGXT, TCF20, KRT10, TG, ATXN1, HAVCR1, SEC23A, CPOX, ADA, LOX, LILRB3, KRT5, PPP2R5D, CEP72, AKR1C1, HTR2C, NR2E3, TRPM3, ACO2, CAPNS1, MFNG,
SMNDC1, KIAA0319L, ZWILCH, FGF14, ITIH4, PTGES, DTNA, PVR, CCNH, RB1, NEU2, ID4, ABCA6, HTR3A, NRXN2, UBR5, COL4A3
